Gene set: GSE131320 BacteroidesDorei 24Hr Hs Islet
Species: Homo sapiens
Database: Enrichr library Diabetes Perturbations GEO 2022
Study: GSE131320
Set type: genes differentially expressed in disease samples or models against controls
Resource: https://appyters.maayanlab.cloud/#/Gene_Expression_T2D_Signatures

Up-regulated or higher (180):
NPIPA8, CELF5, ZNF816-ZNF321P, CPNE5, TP53TG3D, PDZK1, PWP2, SEMA3G, CMA1, SLC25A52, KLHL14, ACP7, RPL3L, ACAN, PLD4, PHOSPHO1, HOXA9, F8A3, TBC1D3D, TLR7, ITM2A, PADI3, MGP, CD180, TMIGD3,
ADH4, DKK4, SMIM24, COL10A1, ADORA3, LSP1, TMEFF2, ACSM1, ARMC12, TMEM191C, OCA2, CCDC3, RGS18, SYNDIG1L, BUB1B-PAK6, C4B_2, SPDYE18, SNAI3, ATP2B3, FAM153B, TMEFF1, NCBP2L, CTAGE8, FCGR2C, ADGRG4,
CDK15, NHERF4, INSRR, HLA-DRB3, HRH2, GPR61, PLCE1, SPHKAP, WAS, ITGB7, CACNG1, ASPN, ZNF831, CST1, ATP12A, EPHA8, LEFTY1, ADARB2, LRRC70, RIMBP3B, BARHL1, RPSA2, SHISA7, APOC1, UPK3A,
SIGLEC1, FCGR3A, P2RX3, ATP1B4, MFRP, ATOH7, ADGRG2, NXPH3, FOXD4L1, SERPIND1, GPR149, PLCB2, ARRDC4, NXF2, GLP2R, COX4I2, CROCC2, SPARCL1, CLEC10A, TH, SPATA31A7, FCRL1, RNASE6, P2RY8, ACR,
F13A1, TNNI3K, IQSEC3, SEC14L3, PRH1, CSPG4, KLHDC7A, TREM2, CACNG4, LY86, UPB1, GLDC, FNDC8, HMGCS2, SDS, ATP2B2, CD1D, SMLR1, CCDC154, MS4A4A, PADI1, NDST4, MIOX, GPR75-ASB3, CKMT2,
CCR8, HSFX1, FAM20A, PGAM2, OXGR1, TBC1D3K, SLC1A2, IRX1, CORO7-PAM16, OR51E1, PTPN5, MS4A6A, P2RY14, GJC3, CR1, PCK1, CSNK2A3, CCL15, GLOD5, SYT16, ADCY8, GALNT9, OTOGL, SIGLEC7, COL9A1,
CHRNA1, COL11A1, PPP1R14A, IRS4, GPR34, HLA-DRB5, GPR42, GPR12, RNF103-CHMP3, FAM43B, PLCH2, TPSB2, FAM163B, ACTA2, FUT7, PIK3R6, RNASE7, SLC6A4, FOXC2, CD300LB, LST1, BGLAP, EPHA4, RBPJL, VN1R2,
VWA5B1, GDPD2, PADI2, LPAR4, PSG8

Down-regulated or lower (201):
ABCB5, ADGRE1, ADGRF1, ADM, ALDH3A1, AMBN, AQP9, BATF3, BIRC3, BMP3, BPIFA1, BPIFB1, CASP5, CCL1, CCL19, CCL2, CCL20, CCL22, CCL3, CCL3L3, CCL4, CCL4L2, CCL8, CCR7, CD48,
CD80, CDH19, CEACAM8, CHAC1, CHST4, CLEC4E, COX6B2, CP, CRISP3, CSF2, CSF3, CTAGE6, CXCL1, CXCL10, CXCL2, CXCL3, CXCL5, CXCL6, CXCL8, CXCR5, CYP1A1, CYP1B1, CYP27C1, CYP4F11, DAPP1,
DDIT3, DDX3Y, DDX4, DMBT1, DNTT, EBI3, EIF1AY, ENTHD1, EREG, FAM209A, FAM217A, FCRLA, FGA, FGB, FGF18, FGF19, FGG, FGR, GBP3, GCNT3, GDPD4, GFRA2, GFRA3, GPR84, GPR87,
HILPDA, HLA-DRB4, HMOX1, HSPA6, HYAL4, ICAM1, ICAM4, IDO1, IHH, IL17C, IL17RB, IL18BP, IL18R1, IL19, IL1A, IL1B, IL20, IL23A, IL24, IL33, IL36G, IL6, IL7, IL7R, INHBE,
INSL4, IP6K3, IRX5, KCNA2, KCNJ13, KCNN4, KDM5D, KLK7, KMO, KRT40, LIF, LILRA2, LILRA3, LRRC37A, LSMEM2, LTB, MFSD2A, MMP12, MMP8, MMP9, MT1F, MT1X, MT2A, MTHFD2, MTNR1A,
MUC16, NAMPT, NDP, NDUFC2-KCTD14, NFKB2, NFKBIA, NFKBIZ, NIPAL4, NLGN4Y, NPIPA5, OSM, OXTR, PAEP, PAPPA, PDPN, PI3, PIGY, PLA2G4C, PPBP, PRODH, PTAFR, PTGS2, PTX3, RARRES1, RELB,
RHCG, ROS1, RPS4Y1, S100A8, S100A9, SAA2-SAA4, SDR16C5, SELE, SERPINB4, SERPINB7, SIGLEC5, SLAMF1, SLAMF7, SLC19A3, SLC26A4, SLC30A2, SLC5A5, SLC6A14, SLC7A11, SNPH, SOCS1, SOD2, SPRR2A, SPRR2D, TAAR1,
TACR1, TDO2, TEX29, TIFAB, TNF, TNFAIP3, TNFRSF9, TNFSF12-TNFSF13, TNFSF15, TNFSF18, TNIP3, TNNI2, TRIM15, TRIM6-TRIM34, TRIM67, TSSK2, UROC1, USP9Y, UTY, VNN1, VWCE, XIRP1, ZACN, ZC3H12A, ZFY,
ZIC3
